Set: GSE171837 3 V 1 BORTEZOMIB HUMAN
Species: Homo sapiens
Database: Enrichr library RummaGEO DrugPerturbations 2025
Study: GSE171837
Set type: genes differentially expressed after treatment with a drug or compound
Resource: https://rummageo.com/

Up-regulated or higher (1637):
CLCN4, PMEPA1, NRP2, CORIN, PTPRZ1, TMOD1, HIRIP3, ALDH1L2, SRGAP2B, HOXB7, ZBED3, SYS1, SEPSECS, CIMAP3, EPS8L2, SULT1A1, SLC2A5, NUP62CL, DBNDD1, PHLPP1, GHDC, CHTF8, RUMY1, RASSF6, CLEC2L,
TMEM237, PLPP3, ZBTB38, NCOA3, CEP57, UPP1, TUBB4A, TPM3, RFC5, ATPAF1, SEPTIN10, DNAAF3, B3GLCT, GLUL, BTK, SRGN, ACOT7, C1D, DTD1, DZIP3, COXFA4L2, RBM12B, BASP1, CEL, TMX4,
TK2, CCNB1, GSN, PTMA, ASF1B, DIAPH3, ANXA5, TNNT1, ROBO1, SNRPN, SKIL, RPA3, CRIP2, DNA2, CPNE2, CDC14A, CASP6, MCCC2, ALPK1, GPRIN3, E2F8, STAT6, MAGED4, AMZ1, EFCAB11,
TMEM154, PSPH, NMT2, MRPL49, ARHGAP11A, NDRG1, INPP5D, VAT1, VGLL4, COX18, PLA2G2D, MMP1, XNDC1N, RMI1, FECH, ADA, G6PC3, ZNF678, PIR, GDF11, WWP2, YY2, SPC25, PGAP1, HOXD12,
HEXIM1, MAP3K15, MDGA1, IQGAP1, MMAB, OAT, PPDPF, RHEBL1, NEMP2, MED12L, HMGN2, STMN1, BCAN, ESPL1, FBXO48, PLXND1, H2BC12, LRR1, FAM111A, MTMR14, ATP6V0E2, KICS2, ZNF253, DAB2IP, HERC3,
DMTN, FXYD5, OCIAD1, KIF18B, PCYOX1, ITPR1, FABP6, S100A6, CLTCL1, NIPAL1, LYRM9, ADM2, CDK2, SP140, MRPS18B, H1-4, NIPSNAP1, MLH1, RPL22L1, NIPAL4, CMTM3, EDEM1, DHTKD1, CAV2, REEP1,
TLR6, DIAPH2, SMAD3, RNF213, HS1BP3, PDLIM1, LILRB1, SPEF2, ACAA2, CCNA2, H2AC21, CARS1, BCL9, EFHC2, EPHX1, RIMKLB, FZD2, NT5DC2, GASK1A, ENPEP, TCAF2, IFI27L1, SRD5A1, KLF6, ECE1,
ACTL8, GSTCD, GDAP1, OBSCN, RASSF8, ARL13B, AARS1, KPNA2, CBX2, HHEX, TRPS1, CERS6, ARHGEF39, STARD3NL, MARS1, NT5C1A, OSBPL6, S100A10, H2AC20, TUBA1B, METAP2, OCIAD2, ERAP2, AK4, OIP5,
GPRC5D, BIN1, FLOT2, EPHA4, MYBPC2, SENP1, ZNF512, MAPRE2, SPATS2L, HOXC13, APAF1, XPNPEP3, BANK1, CDCA3, LIN28B, SIRPA, CLU, THOC3, AFAP1L2, MYOM2, LRRC61, APH1B, PHGDH, NCAPH, TTYH3,
ZDHHC4, MYH15, NCAPG2, WDR82, ZFAND6, SLC39A10, AGMAT, HIBADH, METTL15, RGS1, S100A4, WASF1, SNX33, HSPA1B, PCDHA10, SMPDL3B, EPB41, CENPK, SPATA17, SCD5, BCAS3, SLC35A5, MPDU1, CCDC85C, TBL1X,
RWDD2B, PIGO, BAHCC1, EPB41L5, SLC2A3, LILRA2, TARS2, VSIG2, NUSAP1, PPP1CA, TNIK, KLF12, TRIP13, SELPLG, ANXA2, LSM3, RPL41, PHF19, SORT1, ZFHX3, HMGN1, TRIB2, B4GALT1, USP27X, ZNF669,
FAM107B, HADHA, FZR1, ATP11A, LPIN2, ABI3BP, TOP2A, TBC1D1, DBI, USP51, FAM3C, ABCG2, VSIG1, MYH10, PPP1R3F, RRM2, HPCAL4, CIP2A, OSBPL1A, PPA2, CEBPB, ZNF350, HMGB1, RBM10, PTPN9,
HPCAL1, AGA, PADI2, NMU, CCHCR1, PRKX, ZNF445, DIXDC1, SEMA4D, ETV5, AGPAT2, MFAP3L, EPS8, FANCD2, PRR33, TCAIM, TRERF1, H1-3, LMNB1, KCTD1, LGALS9C, H2BC17, SANBR, OAS2, IDH1,
MTHFD2, TNRC18, OGFRL1, SPATA20, TMPO, PTMS, HNRNPL, SKA3, LRIF1, PROS1, BCL11B, CHEK1, DPYD, TSPAN32, AOC1, KIAA1671, PLCG1, H2AC25, TLR3, CLASP1, KRT8, HSDL2, AAAS, COQ5, HEYL,
NRSN2, SMAD6, TRIM36, GGT7, AACS, LTA4H, NES, GCNT3, ECI2, NPPC, MYEOV, OSBPL5, MPP2, DIP2C, C1RL, STRADB, KIF1B, FAM171A1, COQ2, EVI2B, PRPSAP2, SLC16A9, THRAP3, AEBP2, SLC4A7,
TCTA, SNTB1, ITGB7, LGALS1, TLCD4, ICMT, FAM90A1, KIF4A, TAF15, ANLN, DPY19L1, COQ7, DNMT3B, COBLL1, ADD3, PLD4, TMEM14B, C18orf54, ARRB1, WAS, DRC8, NEK2, RAB15, RBM43, CREB3L4,
SQOR, RAI1, HACD3, GFI1B, ARHGAP15, LTF, NQO1, NR2F1, EMB, CDC25B, FRY, EIF4E3, PFN2, SV2A, TUFT1, A2M, PLAAT2, FKBP7, FCRL5, LIPH, C4orf33, HINT2, MDH1B, SEC11A, TCF19,
UAP1L1, SLC19A1, PRKD2, B4GALNT1, ALOX5AP, RACGAP1, MAP1LC3B, CREBL2, IL2RB, ITGA3, PTPRM, IFT70A, PARM1, YARS1, PLAAT4, DGUOK, SLC35D1, PPP2R3B, CPED1, CCDC71L, SYT1, UNC119B, HSBP1, ASPM, FAM149A,
LRRFIP2, TMPRSS3, AMDHD1, ARID3B, RCN1, KIF21B, TCP11L1, JAZF1, THRA, ECT2, SPEG, MAD2L2, GPAT3, RNF138, CENPU, STX17, CPLX1, C21orf58, ARHGAP21, COL27A1, PKP4, RBM15, MACF1, BPTF, CFAP53,
REXO5, VOPP1, EEIG1, NEO1, CFAP20DC, SH2D2A, NFXL1, TRANK1, SERPINH1, KIF11, ZFP57, ATP10D, ARF3, NR3C2, ERCC6L, ALDH1B1, PSMC3IP, TOB1, CLSPN, SPECC1, RAD54L, USP22, GBA1, BDH2, CBX5,
RHNO1, GINS2, POLR1A, APOBEC3C, WASHC3, TMSB4X, PBK, ST3GAL5, SCHIP1, NCBP3, EVL, LDLRAD4, SORBS3, CEP55, CBR4, RNASE1, E2F7, SSBP3, DEPDC1, PPP1R18, KIF24, IFT57, CDK5RAP2, MYEF2, MAST4,
C3orf18, HSD17B11, KIFC1, HMGB2, GOLPH3L, TBC1D8B, ACSS2, DERA, TLN2, PMAIP1, CARD16, FTH1, CDCA4, LAMC1, POLR2A, SARS1, MDM2, POLR1B, GPR19, LILRB4, NRAS, BCAT1, YWHAQ, CDA, SENP2,
TRIM16, KIF18A, DMGDH, MOCS2, S1PR1, IKBIP, SOX4, MYORG, HOMER2, AHCYL1, CCND1, SELL, DOK7, ZWINT, RXYLT1, RASSF2, CASP2, DLGAP5, SLC1A3, H2AX, BRIP1, RNPEP, FRAS1, DNAH6, CYP2U1,
DHDDS, TRIM6-TRIM34, PINK1, MCOLN3, CKAP5, SNX9, XXYLT1, H2AC11, PLK4, EIF4EBP1, VSIG10, PTPRCAP, PFKFB3, CMTM7, CEP112, TNRC6B, GMNN, NCOR1, PRR11, GPC1, GCHFR, CCDC71, NLRX1, TADA3, PIGV,
KCNMB4, COL9A3, PTPRC, DNASE2, CENPE, CYB561, INHBE, TMEM116, FAM114A1, ITM2B, COL4A3, CRACD, ANK2, CISD2, NSD2, MPP7, SPHKAP, SSPN, RFC2, TK1, FNIP2, PYM1, CXADR, TACO1, MBOAT2,
HMGN5, H2AC14, SP4, SDSL, APBA1, TRMT1L, LSP1, AKR7A2, AGTRAP, ARL8B, AIG1, KLF9, DTYMK, SIGLEC10, CAPN2, ANO6, RTKN2, AK3, MSRB1, C3orf80, RPSA, ADNP2, AICDA, CDH18, CEP70,
ACACB, CCL3, SLC20A1, HDX, IL15, ASRGL1, PCDHB8, ZNF792, GRID1, PKIA, TPM1, CADM1, FAF2, BEND4, POLR2M, FOXM1, GSAP, APOBEC3F, TOX4, SEPTIN6, ALG9, MLC1, KIF22, SPATA13, NEB,
CLCN5, SLCO4C1, PCTP, QPRT, BUB1B-PAK6, ENOX1, TP53, OXCT1, PNPLA2, ARL6IP1, PDLIM7, CDK17, RNF144A, GNAI2, TNNC1, UBE2E3, TEX19, SETMAR, RHOF, GABRG2, SMC1A, PAOX, RUMY2, TTC8, DDB2,
ELAPOR2, CCL5, NEIL3, MRPL10, RUMY4, UBE2I, CDC7, CYP4V2, PRSS2, QNG1, LRRIQ1, C12orf75, PRKAG3, CCNYL1, RB1, HLA-C, PRIM1, DUSP6, UCP2, ASTN2, TMT1A, C3orf52, PACSIN2, SYT7, PABIR3,
MANEAL, SLC35A2, SKA2, AIDA, IMPA2, CD63, HELLS, PDE4B, COPS8, RTN4, CPOX, LBR, COQ10A, B3GALT9, PHYH, OTULINL, DNASE1L1, TBC1D9, PLEKHA7, PECR, PLP2, TLE1, IQSEC3, KRCC1, CTDSP2,
SPNS1, NCEH1, PTPN12, RALB, TMEM106C, PRC1, BCL9L, RAD51B, HASPIN, ABCB1, KIF21A, SHPK, H2BC18, CCNG1, P2RX7, KIF13A, CCPG1, ZCRB1, SDHAF4, ARHGEF37, FER, SLC9D1, CCNF, P3H4, CKS1B,
TMSB15C, FZD1, H2BC5, TTLL7, NCAPG, PLPP1, BIRC5, TUBB2B, YPEL1, DYNC2I2, GHITM, SAPCD2, AMACR, SEMA4F, EME1, IQGAP2, ARHGEF6, DEK, CACNB4, ADRA1B, IL23A, ZNF589, RMI2, CORO2A, OXLD1,
LRRC20, WWOX, ADI1, NRM, FKBP3, FANCG, UBR4, HID1, RAD18, MYBL2, MARCKSL1, SPAG5, SACK1D, STMN3, SCN2A, CCDC50, ZNF385A, PSAT1, STAT5A, H2BC26, CDKL5, PTPRS, EXO1, CDYL2, DEMA1,
NRF1, RAP1GAP, CYS1, PCLO, TM7SF3, SUV39H1, MMD, BBS2, SYTL3, H2AZ2, ENPP1, TMBIM1, PLK1, JUN, BPHL, RBBP7, ITGAL, TFDP1, RTN3, WIPF1, SHCBP1, NUDT6, GPX1, EZH2, JADE3,
SLC18B1, SESN2, NDC80, ACP6, MIS18A, RFWD3, P2RX1, UBE2C, PCK2, HLA-A, TRAIP, DEPDC1B, RGS6, TAF12, ID2, SMIM30, SYT12, GINS1, TCAF1, DMAC1, STEAP1, NPIPB6, ERP29, CDC20, JAM2,
CDCA7L, CREG1, PCDHA8, IFT22, INCENP, SLC25A15, ALDH6A1, SLC10A7, XPC, TSEN15, HMGB3, EIF1, GLIPR2, RNF135, ALG10B, PTTG1, TPX2, TUBA1A, CTCF, IQGAP3, MMP15, CYP2R1, NFE2L1, CASC3, CASP7,
ANAPC15, DNAJC19, BTBD3, ACVR2B, ATP1A4, BARD1, DAPP1, SLC7A1, TES, CCDC15, PNMA6A, SPAG16, HROB, MPST, OPN3, ERV3-1, PLCXD1, CMBL, PLSCR3, LIN7A, SGSM1, FANCI, CKAP2, DYNC2H1, TMEM109,
PIF1, CEP170B, ZNF747, DGKA, ATP5IF1, PTPRJ, PDGFRB, PCDHGA3, ESRP1, GATB, APOC1, ASNS, RNF145, MAP2K6, CKS2, CSTB, SSR2, SUCLG2, TP53INP2, CFAP263, HCN3, CCDC102B, SSX2B, TEX15, PSRC1,
REEP4, GOLGA6C, ZNF695, ITGAE, KNL1, SH3BP1, ZNF197, FZD4, CDKN3, CD4, BEST1, GGCT, LACTB2, CENPO, TYMS, SAE1, COL4A4, C14orf93, DPYSL2, PAIP2B, C5orf34, NAT8, GARS1, HIP1, STX1B,
PLEKHB1, H3C7, TNS3, SMC4, COL4A5, GPSM2, MTURN, BCAS4, ANKRD31, GTPBP1, CLMN, MBOAT1, ADGRB2, MDK, KATNAL1, TUBB, FIGNL1, ZNF844, TXNRD2, NRGN, NFU1, RCBTB1, CDCA8, ZMYND8, PUDP,
BLACAT1, RAB37, NXPH4, BAG3, FAHD2A, CD3E, ODAD4, JAM3, MSN, PDE1A, RAD51C, MIS18BP1, NKX2-2, ACBD7, ATF7IP2, FUNDC1, CENPA, ZNF724, RAVER2, CDC25C, MDP1, BEND6, CKAP2L, TMEM209, NUMA1,
ABHD3, ELMOD1, PCLAF, RAP2B, CACNA1G, C6orf89, RRM1, SIDT1, DHFR, CENPN, PARP16, TROAP, GTSE1, FAM81A, MGME1, EPHB2, SOAT1, AURKA, SHMT1, LEFTY2, TSR2, KAT2B, UBE2H, CENPH, SIGMAR1,
STIL, PRDX5, NLRP4, ALDH3A2, PNPLA8, HMGCL, NUDT15, SYNPO2, PTPDC1, DYNLT2B, MPP3, PTBP3, NRXN1, APOBEC3H, LZTFL1, PCBD2, MRPL40, PALLD, CNKSR2, MICU1, MTTP, HOXA1, TTC7B, POGLUT2, SSX2,
DDIT3, BUB1B, OPTN, JDP2, POLL, CA2, BNIP3L, ENAH, ZNF98, SPATA31C2, SVIL, MLLT11, DYRK2, CD38, INO80C, KIF15, AIM2, GSTZ1, TGFBR3, NR4A1, SERPINB8, TICRR, KDELR3, SNPH, RNF157,
PFAS, MBTPS2, ABHD12, PRRC2B, NCAPD2, ATF4, TLE5, RFT1, PPP1R12A, DGKG, CARD11, KIF3C, SKA1, DOK1, TSPAN12, LASP1, PRKCG, SMARCD1, MARVELD1, UBB, CAV1, PTBP2, PCCA, COCH, F11R,
NLGN2, SLC9A9, DBT, ARF5, MTA3, ZNF462, BBS9, TYRO3, ADAM8, SORD, MAP3K20, NATD1, CDCA2, PDGFD, RIDA, LY9, LSR, TMBIM6, RHOD, CCDC74B, NUCB2, PPM1D, PABPC1L, ZFP36L2, PCBP2,
MBNL2, ABTB2, CCNB2, HYDIN, SENP6, FAIM, PJA1, ZBED1, RCC1L, MELK, TUBB6, SERTAD2, SLAIN2, MAD2L1, FDX1, CKLF, HAPLN3, FST, SPRY4, ANKMY2, PNPLA4, FUT1, KATNAL2, H2AC6, WSB1,
APLP1, CEP41, FAM86B1, KIF16B, TSC22D3, AURKB, BLVRA, ITPRIPL2, NMI, CALM1, MYH9, CENPI, PM20D1, LANCL1, USP40, PIK3C2B, POC1B-GALNT4, EGF, MEIS3, MAP4, ARL6IP6, SPDL1, DNAJB4, C1orf198, FCRLB,
TRIM59, DDX11, KIF20A, SUMF1, FCRL4, LCP2, RNF187, GNAS, CGGBP1, ARMCX3, C17orf113, NICN1, STK39, SPPL2A, CCDC74A, MTPN, GRAMD1B, WARS1, KIF2C, SARDH, CALHM1, SPTLC2, ANXA1, JCAD, NCF2,
POTEF, MAGEB1, PCBD1, CDC42EP4, CNGA1, DAGLA, EHD3, ACSF2, PHC1, SH3RF2, NFATC1, ANKDD1B, NSD1, ILDR2, CHIC2, TBC1D5, APOL1, PI4K2B, CD247, PANX2, PAQR4, BRCA1, CMTM6, CD8A, SLC50A1,
FAHD2B, RNF26, INAVA, EPHB6, ARHGAP19, CCNG2, CCDC34, C1R, SCN4A, TRIM5, TMEM14C, MSRB2, UPF3B, AGBL5, MUSK, SMIM29, ASB13, ARHGDIB, TRABD2A, ZNF772, NIBAN1, NUCKS1, FCRLA, TACC3, TRPC1,
CXCR3, BCHE, STK24, CDCA5, CHST14, PGM2L1, PIGK, H2BC11, NUDT1, CTPS2, KAZALD1, RASAL1, ARHGEF3, GLB1, ZNF736, DTNA, PSMD10, RPL39L, TIMELESS, SRGAP2, CCDC171, FRYL, H2AZ1, SSRP1, ARL4D,
TRAT1, KIF14, CHPT1, GDF15, MOV10, TMSB10, SLC43A3, EPHA2, SCCPDH, SPC24, ACSS1, MYO18B, MEI1, NECTIN2, TSTD1, ANKEF1, POLE2, ERBB2, CARHSP1, LY6E, P4HA1, APOBEC3B, GATA3, CCL3L1, HSBP1L1,
NCAM1, HLTF, TRPM4, SMTN, GOLM1, TMEM156, CPT1A, ZNF391, MAGEF1, CENPF, C11orf21, TPGS2, VDR, JADE1, MEST, NCS1, ANXA11, ZFP90, HJURP, PARP8, CCDC136, SUN2, ARHGAP26, TLR1, COA1,
MACC1, ZYX, POU2F1, VPS25, PCDHB5, TRIB3, RAB3C, POLK, PCDHB9, ARG2, TUT1, ZNF219, MCUB, IRAK2, FEN1, LMAN2, CRYBG1, MAP4K4, ASIC1, SMC6, ABCA1, SFXN5, SREBF1, SERPINI1, ADGRE1,
TANGO6, DCTD, PPFIBP1, CENPS-CORT, ZNF703, YWHAH, SLC27A6, LIMD2, ELF4, FNBP1L, SIAE, PARP12, THEMIS2, IGFBP6, ARL6IP5, SFXN1, HADH, GATAD1, CHAC1, TMEM169, RCAN3, TMCO4, CRTAP, SUMF2, MTMR2,
PABIR2, ATP1B1, BLK, DCP2, DNAJC12, TIMMDC1, RCC1, RPS27L, VMP1, SLC16A13, FRAT1, LAMP3, ENOSF1, RAB27B, MFGE8, TPMT, FSCN1, SHMT2, PGRMC1, AGPAT4, POC1B, SCN9A, PLEKHA2, SLFN5, ANKRD50,
MCM7, GSTO2, TRAF3IP3, KIF5C, H1-2, ASL, VIPR1, TXNL4B, STX3, LPCAT2, ZNF467, CERCAM, TPI1, H3C13, H2BC21, MPZL2, POLA2, PLCG2, NAA35, ALCAM, ZDHHC16, RCSD1, TIGIT, TRPM8, SEL1L3,
RPS2, SLC37A4, CYB5A, TMEM132A, ITM2C, ZNF619, PLCD3, PYROXD2, FAM13A, EIF2AK1, HPS3, RAB31, ZNF621, CDK1, NUDT8, PSIP1, RCCD1, HNRNPH3, COX15, HAX1, CDCA7, BBS7, HEXB, YEATS4, PRKAR2B,
DBF4B, KCNN3, CNRIP1, JAKMIP2, POC1A, KIAA1549, LMO7, MCM6, GALNT6, SGO1, C17orf75, ABHD10, ITGB3BP, FMNL3, VASH2, TUBGCP3, H2BC15, WNK1, HPGD, CNPY3, CPNE8, CD44, SHTN1, AKR1B1, CENPM,
EML1, ABLIM1, MKI67, ENO3, TP53I3, H3-3B, SPTBN1, TSPAN33, BHLHE41, NEDD4L, MANBA, MND1, BUB1, FAM171B, ZNF829, BRCA2, TEC, GABPB2, ANKRD26, PLAAT3, CASP1, RTTN, LACC1, RDM1, MFSD6,
CMAS, NFIX, TSPAN13, ATXN7L1, PRXL2A, H1-5, HLA-B, BTG4, CGN, LRIG1, HAUS4, SRBD1, GOT2, RAD21, INHBC, NUF2, MAGI3, GGH, PMF1-BGLAP, OSGIN1, ST20-MTHFS, DPEP3, CEP120, FAAH2, KLHL3,
HNRNPLL, MRPS5, PRKCQ, RAB27A, CLSTN1, SH3BP5L, RCC2, HSPB1, FADS2, GRK3, STK17A, ERC2, PLS1, SLC6A9, ERICH2, GIMAP8, ECHS1, SPRY1, CTSV, CYREN, GLRX, CBFB, AASS, KCNS3, CCDC51,
ALDH9A1, ATF3, SLC7A11, DHRS2, AQP3, ETV4, GALNT1, FHL2, SCN8A, ARHGEF40, SYNE2, DARS2, SLC25A37, HDAC9, HSPA13, H4C15, MAN1C1, PXMP2, HNRNPC, ANKRD9, HMMR, TMEM54, RAB33B, DSN1, XTBD1,
CSTF3, IL1RAP, SMIM20, DUT, MYO6, SERPINF1, SGO2, ITPRIP, SLC30A4, C2orf68, IMPACT, SLC27A2, PIGP, HERC5, B4GALNT3, DUSP9, GPT2, KIF23, ASB2, PRPF38B, PTPN18, MRPL11, SLC25A11, BAIAP2L1, CPT2,
SEPTIN9, PDE4D, IDH2, SNAPIN, CCDC18, PRMT2, PRKACB, C5, XRCC2, TMEM107, GPR153, APLP2

Down-regulated or lower (1390):
A4GALT, AAMP, AARS2, ABCC1, ABCC10, ABCF2, ABCF2-H2BK1, ABCF3, ABHD17A, ACAP3, ACD, ACOXL, ACTN4, ACTR5, ACVR1C, ADA2, ADAM9, ADAMTS17, ADAMTS20, ADAMTSL4, ADAR, ADARB1, ADGRE5, ADGRL1, AFDN,
AFF1, AGAP6, AHNAK, AK8, AKAP1, AKAP8, AKAP8L, AKT1S1, AKT2, ALDH1L1, ALDH8A1, ALG3, ALKBH7, ALPK2, AMIGO1, ANKRD12, ANKRD13B, ANKRD27, ANKRD33B, ANKRD39, ANKRD46, ANKS1A, ANO8, AP1S3, AP2A1,
AP2S1, AP3D1, ARB2A, ARHGAP17, ARHGAP25, ARHGAP30, ARHGEF1, ARHGEF11, ARHGEF12, ARID1B, ARL4C, ARMC6, ASAP1, ASCC3, ASH1L, ASMTL, ASPSCR1, ASS1, ATAD3B, ATF5, ATG16L1, ATOX1, ATP13A1, ATP13A3, ATP5MC1,
ATP5MC3, ATP6V1C2, ATXN1, AUP1, BABAM1, BAG1, BCAT2, BCL11A, BCL2L1, BCL2L11, BCLAF1, BDH1, BEND3, BHLHE40, BIRC3, BIRC6, BLOC1S3, BLTP2, BLTP3A, BMP6, BMP8A, BNC2, BOP1, BPNT2, BRD2,
BRD9, BRF2, BRWD1, BST2, BTG2, BTN2A2, BTN3A1, BYSL, C12orf57, C16orf54, C19orf12, C19orf44, C19orf53, C1orf174, C21orf91, C2CD2L, C2orf72, C4A, C6orf120, C9orf78, CACNA1A, CACNG8, CACTIN, CALR, CAMK4,
CASP4, CASP8, CBLN2, CBR3, CBX7, CC2D1B, CCAR2, CCDC124, CCDC47, CCDC61, CCDC86, CCDC88A, CCDC88C, CCNC, CCND2, CCNE2, CCNL1, CCT3, CD160, CD164, CD180, CD37, CD48, CD58, CD59,
CD70, CD74, CD82, CDC37, CDC40, CDH15, CDH9, CDK11A, CDON, CDV3, CECR2, CELF2, CEMIP2, CENPT, CERS2, CFAP126, CFAP298, CHERP, CHID1, CHKA, CHKB, CHMP2A, CHPF2, CHST12, CIART,
CIC, CIITA, CIRBP, CITED2, CLASRP, CLEC1B, CLN8, CLPP, CLPTM1, CLPTM1L, CLUH, CMTM4, CMTR1, CNOT6L, CNTNAP1, COA4, COLGALT1, COMMD3-BMI1, COPE, COQ3, COTL1, COX6B1, COX6C, CPEB2, CPEB4,
CPNE3, CPNE5, CRACR2A, CRCP, CRIM1, CRK, CRLF1, CRTC1, CRY2, CRYBG3, CSF2RB, CSGALNACT2, CSNK2B, CSPP1, CSRNP2, CTNNA2, CTNND1, CTSA, CTSH, CTSK, CTU2, CUL7, CUL9, CUTA, CUX2,
CYB5D1, CYB5R1, CYB5R4, CYFIP2, CYP2E1, CYP51A1, CYTH3, CYTH4, DAD1, DAG1, DAXX, DAZAP2, DCAF13, DCAF4, DCAF8, DCC, DDA1, DDHD1, DDN, DDR2, DDX10, DDX17, DDX39A, DDX41, DDX49,
DDX51, DDX56, DENND4A, DENND5B, DGAT1, DGAT2, DGKE, DGKZ, DHPS, DHX34, DHX37, DIDO1, DIMT1, DKC1, DLGAP3, DMPK, DMWD, DNAJB1, DNAJB9, DNAJC2, DNAJC5, DNM2, DOCK2, DOCK6, DOCK8,
DOCK9, DOK3, DOP1A, DOT1L, DPH1, DPH2, DPH6, DPP7, DPP9, DPY19L3, DPYSL4, DTNBP1, DTX3, DUSP4, DVL1, DYNC1LI2, DYNC2I1, E2F4, EBNA1BP2, ECHDC1, ECHDC2, EDEM3, EDF1, EEF1A1, EEF1E1,
EEF1G, EEF2, EFHC1, EGLN1, EHD1, EHMT1, EIF1AD, EIF2AK3, EIF2B3, EIF2B4, EIF3B, EIF3D, EIF3G, EIF3I, EIF3K, EIF3L, EIF4A2, EIF4G1, EIF5A2, ELL, ELL2, ELOA, ELOF1, EMC1, EMC2,
EML2, EML6, EMP3, ENDOD1, ENTPD6, ENTR1, EPOP, EPS15L1, ERCC2, ERGIC3, ERICH1, ERICH3, ERMARD, ERMN, ESYT2, ETS1, ETV6, EVI5L, EVPL, EXOC7, EXOSC5, EXOSC6, EYA3, EYA4, EZH1,
EZR, FA2H, FAM117A, FAM162A, FAM222A, FAM50A, FAM78B, FANCE, FARSA, FASN, FAU, FBH1, FBL, FBXL4, FBXO10, FBXO9, FBXW5, FCER2, FCHO1, FCMR, FDFT1, FDPS, FDX2, FDXACB1, FGFR1,
FGR, FHIP1B, FIS1, FITM2, FKBP5, FKRP, FLAD1, FLNA, FNBP1, FNBP4, FNDC3B, FOXO3, FOXP2, FPGS, FRMD6, FTL, FTSJ3, FUNDC2, GABRA3, GADD45B, GAGE12J, GALNS, GAPDH, GARRE1, GAS7,
GBA2, GBP2, GBP5, GCAT, GCDH, GCN1, GDI1, GEMIN7, GET3, GFOD1, GFUS, GINM1, GIPC1, GJA1, GJA3, GLCCI1, GNB4, GNG7, GNL3, GNPDA1, GNPTG, GOLGA7B, GOLGA8A, GOLGA8B, GOPC,
GPATCH1, GPATCH4, GPHRA, GPR107, GPR108, GPR15, GPX4, GRAMD1A, GRID2, GRK5, GRWD1, GSE1, GSK3A, GSR, GSTP1, GTF2A1, GTF2E2, GTF2H5, GTF3C6, GTPBP3, GYS1, HBS1L, HCFC1, HDAC2, HDAC4,
HEATR1, HECTD4, HERPUD1, HGS, HGSNAT, HIPK2, HIVEP1, HIVEP3, HLA-DMA, HLA-DMB, HLA-DOA, HLA-DOB, HLA-DPA1, HLA-DQA1, HLA-DQB2, HLA-DRA, HLA-DRB1, HLA-DRB3, HM13, HMBOX1, HMCES, HMG20B, HMGCR, HMGCS1, HMGN4,
HNRNPM, HOMER3, HOOK3, HSD17B10, HSD17B8, HSF2, HSP90AB1, HSP90B1, HSPA5, HSPA8, HTRA2, HYOU1, IBTK, ICAM1, ICAM5, ICE1, ICOSLG, ID1, ID3, IDH3G, IDS, IFFO2, IFI30, IFIT2, IFITM1,
IGF2BP1, IGF2R, IGFLR1, IKBKB, IKZF1, IL6R, ILF3, ILRUN, INPP5E, INSIG1, INSR, INTS11, INTS9, IPO4, IRAG2, IRF1, IRF3, IRF4, IRF9, ISCU, ISG20L2, ITGA6, ITGB8, JAG1, JAK3,
JCHAIN, KANK2, KATNA1, KCNA3, KCNJ1, KCNT1, KCTD12, KCTD20, KDELR1, KDM4B, KDM5B, KEAP1, KIAA1217, KLC3, KLF10, KLHDC3, KLHDC4, KLHL42, KLHL6, KMT2B, KRI1, KXD1, LANCL2, LAPTM4A, LAPTM5,
LARGE1, LAS1L, LATS1, LDHA, LDLR, LEMD2, LETM1, LGALS3, LGALS8, LIFR, LMF1, LOC102724428, LOC112694756, LOXL2, LPXN, LRFN1, LRRC14B, LRRC41, LRRC59, LRWD1, LSM7, LTBP4, LTV1, LUC7L, LYAR,
LYL1, LYRM2, LZTR1, MAD2L1BP, MAFK, MAGEA12, MAGEA3, MAGEA6, MAGEA9B, MAGEC1, MAGEC2, MAGED1, MAK16, MALT1, MAN1A1, MAN1A2, MAN1B1, MAN2A2, MAN2B1, MAN2C1, MAP2K2, MAP2K7, MAP3K5, MAP3K7, MAPK8IP3,
MARCKS, MARK4, MAST3, MAT2A, MAU2, MBD1, MBTPS1, MCL1, MCM9, MCOLN1, MCPH1, MCRIP1, MDM4, MDN1, MED13L, MED23, MED26, MED29, MEF2C, MEF2D, MEGF8, MFNG, MFSD12, MFSD2A, MFSD8,
MGAT4A, MICAL1, MICOS13, MINAR1, MIURF, MLH3, MLLT1, MOB3A, MOGAT3, MOGS, MORC2, MPC1, MPHOSPH10, MPND, MPV17L2, MRPL14, MRPL18, MRPL34, MRPL36, MRPL37, MRPL4, MRPL54, MRPS10, MRPS18A, MRPS21,
MRPS24, MRPS34, MRTO4, MS4A1, MSI2, MSMO1, MSTO1, MTCL1, MTFR1, MTFR1L, MTHFD1L, MTHFR, MTMR12, MTRF1L, MTRR, MVD, MVP, MX1, MXD4, MXI1, MYB, MYBBP1A, MYC, MYLIP, MYO1F,
MYO1G, MYO5A, MYO9B, MZF1, N4BP3, NAA10, NAA25, NACC1, NADK, NANOS1, NAPSA, NAT10, NAT9, NAXE, NBPF10, NBPF14, NBPF15, NCBP2, NCKAP1, NCLN, NDST2, NDUFA11, NDUFA13, NDUFA3, NDUFAF4,
NDUFB7, NDUFS7, NECAP1, NECTIN1, NEIL2, NEURL4, NFE2L2, NFE2L3, NFKBIB, NFKBIE, NFYA, NIP7, NIT2, NLRP11, NLRP2B, NLRP5, NME1-NME2, NOL6, NOL7, NOL8, NOLC1, NOP14, NOP16, NOP2, NOP53,
NOP56, NOP9, NOSIP, NPC2, NPR2, NR1H2, NR2C2AP, NRBP1, NRG2, NRROS, NSD3, NSDHL, NT5E, NUDT19, NUDT3, NUGGC, NUP214, NUP62, NUP93, NUS1, NXF1, OPA3, OPLAH, ORAI2, OST4,
OSTM1, OTUD4, OTUD6B, P2RY10, P2RY8, PABPC1, PABPC4, PARP9, PAXBP1, PCSK7, PDCD11, PDCD2, PDCD2L, PDCD5, PDCD7, PDE4A, PDE7A, PDGFA, PDPK1, PEA15, PEG10, PELI1, PES1, PET100, PEX3,
PEX5, PFDN6, PGM3, PGPEP1, PHACTR1, PHB1, PHETA2, PHF10, PHIP, PHKG2, PIEZO1, PIK3CG, PIK3R2, PIK3R3, PINX1, PITPNA, PITPNB, PITPNM2, PITRM1, PKN1, PLA2G15, PLA2G4C, PLD6, PLEK, PLGLB1,
PLVAP, PLXNC1, PM20D2, PMEPA1, PMM2, PNISR, PNKP, PNPLA6, POLG2, POLH, POLR1A, POLR1B, POLR1D, POLR1G, POLR2I, POLR3D, POLRMT, POM121, POMGNT1, POU2AF1, POU6F1, PPA1, PPAN-P2RY11, PPARD, PPARGC1A,
PPARGC1B, PPFIA3, PPIL4, PPM1L, PPP1R12C, PPP1R2, PPP1R37, PPP1R9B, PPP2R1A, PPP2R5D, PPP3CC, PPP5C, PPP6R1, PPRC1, PPY, PQBP1, PRDM1, PRDM15, PRDM2, PRDX4, PREB, PREX1, PRKCSH, PRKD2, PRKRIP1,
PRMT1, PRMT7, PRPF3, PRPF31, PRPS2, PSEN2, PSG11, PSMB1, PSMC4, PSMD2, PSMD8, PSME2, PSME3, PSME4, PTCH1, PTGER4, PTGES2, PTHLH, PTK2B, PTOV1, PTPN7, PTRH2, PUM3, PUS3, PUS7,
PWP2, PWWP3A, QARS1, QKI, QRSL1, QTMAN, QTRT1, R3HDM1, R3HDM4, RAB11FIP1, RAB11FIP2, RAB30, RAB3A, RAB4B, RABAC1, RABEP2, RABEPK, RABIF, RACK1, RAD23A, RALGDS, RALGPS1, RALGPS2, RAMP3, RANBP3,
RANBP9, RAPGEF1, RAPH1, RARS2, RASGRP2, RBBP4, RBM15, RBM3, RDH10, RDH13, RELB, RENBP, REPIN1, REPS1, RETREG3, REV3L, REXO1, REXO4, RFLNB, RGCC, RGPD6, RGS3, RHBDL1, RHOH, RHOT2,
RIMS3, RNASEH1, RNASEK, RNF11, RNF126, RNF214, RNF24, RNF31, RNF5, RNF8, RNGTT, RORA, RPF2, RPL10A, RPL11, RPL13A, RPL14, RPL15, RPL18, RPL18A, RPL26, RPL28, RPL30, RPL34, RPL35,
RPL35A, RPL36, RPL36AL, RPL37, RPL37A, RPL38, RPL39, RPL4, RPL7, RPL7A, RPL9, RPLP1, RPS10, RPS10-NUDT3, RPS11, RPS12, RPS14, RPS15, RPS16, RPS17, RPS18, RPS19, RPS25, RPS27A, RPS28,
RPS5, RPS6, RPS6KB2, RPS9, RRAGB, RRAGD, RRBP1, RRP12, RRP15, RRP1B, RRP36, RRP7A, RRP9, RRS1, RSAD2, RTL10, RUNX2, RUVBL2, RWDD1, RXRB, S1PR2, SACS, SAMD1, SAMD4B, SARS2,
SBNO2, SCAF8, SCAMP3, SCD, SCFD2, SCN3A, SDC1, SEC14L2, SEC14L3, SEC16A, SEC24A, SEC61B, SEC63, SEL1L, SELENOS, SELENOT, SEMA3G, SEPHS1, SERBP1, SERINC5, SERPINB9, SESN1, SETX, SF3A2, SF3B2,
SF3B4, SF3B5, SFMBT2, SFTPA2, SGK1, SGSH, SH2D5, SH3GL1, SH3YL1, SHC1, SHFL, SHPRH, SIAH2, SIGLEC6, SIMC1, SIN3B, SIPA1L3, SIRT2, SLAIN1, SLAMF7, SLBP, SLC12A9, SLC17A5, SLC20A2, SLC25A22,
SLC25A23, SLC25A28, SLC25A3, SLC25A32, SLC25A42, SLC25A44, SLC27A4, SLC29A1, SLC35A1, SLC35D4, SLC35E1, SLC35F2, SLC38A12, SLC38A5, SLC39A14, SLC39A7, SLC41A1, SLC41A3, SLC5A6, SLC60A2, SLC7A6, SLITRK2, SMARCA4, SMCHD1, SMG1,
SMG5, SMOC1, SMOC2, SNAPC2, SNAPC4, SNCAIP, SND1, SNRNP70, SNRPC, SNRPD2, SNRPD3, SNU13, SNX14, SNX25, SNX3, SNX4, SOAT2, SOCS4, SOD2, SOHLH1, SON, SOS1, SOX5, SPAG6, SPAG9,
SPIDR, SPOCK2, SPRR2D, SPSB1, SPTY2D1, SQLE, SRF, SRMS, SRP72, SRPK1, SRPRA, SRRD, SRRM2, SRRM5, SRSF2, SRSF3, SSBP2, SSBP4, SSR4, SSTR3, ST3GAL1, ST3GAL6, ST6GAL1, ST6GALNAC4, ST6GALNAC6,
ST8SIA2, STARD9, STAT1, STAT5B, STK17B, STK38, STS, SUGP2, SUN1, SUPT5H, SURF6, SYBU, SYMPK, SYNCRIP, SYNGAP1, SYNGR1, SYVN1, TAB2, TAF11, TAF1D, TAF4B, TAPBP, TARBP1, TARP, TARS3,
TASOR2, TBC1D17, TBC1D25, TBC1D7, TBC1D9B, TBCB, TBCC, TBL3, TBP, TCEAL9, TCF7L1, TCF7L2, TCP1, TCTN3, TERT, TFB2M, TFCP2, TFPT, TGFB1, TGFBRAP1, THADA, THBS3, THOP1, TIAM1, TICAM1,
TIMM10B, TIMM13, TIMM44, TIMM50, TIMP1, TLN1, TLR7, TM2D3, TMCC3, TMEM120B, TMEM126A, TMEM131L, TMEM132D, TMEM147, TMEM150A, TMEM161B, TMEM165, TMEM181, TMEM183A, TMEM184B, TMEM205, TMEM255B, TMEM259, TMEM50B, TMEM63B,
TMEM64, TMEM9B, TNFAIP3, TNFRSF10D, TNFRSF11A, TNFRSF17, TNFRSF18, TNFRSF19, TNFRSF1B, TNPO2, TOMM20, TOMM40, TOMM6, TOR1B, TOR3A, TP53INP1, TP63, TPST2, TRAF3, TRAM1, TRAM2, TRAPPC6A, TRIB1, TRIM8, TRIR,
TRMT11, TRMT61A, TRMU, TRPC4, TSC2, TSEN34, TSLIG3A, TSR1, TTC28, TTLL3, TTYH2, TUBGCP6, TUFM, TULP4, TUSC1, TWNK, TXK, TXLNG, TXNDC11, TXNDC5, TYK2, U2AF1L4, U2AF2, UAP1, UBA2,
UBA52, UBAP2L, UBE2G1, UBE2G2, UBE2J1, UBE2M, UBE3D, UBIAD1, UBL5, UBN1, UBQLN2, UBQLN4, UBR5, UBXN2A, UHRF2, ULK3, UNC13A, UNG, UPF1, UQCR11, UQCRB, UQCRFS1, URB1, URB2, URGCP,
URI1, USP20, USP34, USP36, USP48, USP49, USP5, USP7, UTP14A, UTP20, UTP23, UTP25, UTP3, VARS1, VAV1, VCP, VDAC1, VDAC2, VEGFA, VKORC1L1, VMA21, VPS13B, VPS13D, VPS28, VPS4A,
VPS52, VPS53, VPS54, WDR12, WDR27, WDR3, WDR35, WDR36, WDR43, WDR46, WDR74, WHRN, WIZ, WNT10A, WNT5B, WRN, WRNIP1, WSCD1, WTAP, XAB2, XAGE1A, XBP1, XPO5, XYLT1, YIF1A,
YIPF2, YJU2B, ZBED6, ZBTB18, ZBTB2, ZBTB22, ZBTB24, ZBTB40, ZBTB44, ZBTB9, ZDHHC11B, ZDHHC14, ZDHHC5, ZDHHC9, ZFP36, ZFYVE9, ZMAT3, ZMIZ2, ZMYND19, ZNF134, ZNF146, ZNF17, ZNF175, ZNF217, ZNF239,
ZNF263, ZNF275, ZNF276, ZNF292, ZNF296, ZNF317, ZNF318, ZNF324, ZNF331, ZNF341, ZNF394, ZNF480, ZNF486, ZNF507, ZNF526, ZNF529, ZNF532, ZNF557, ZNF574, ZNF580, ZNF584, ZNF587, ZNF587B, ZNF608, ZNF706,
ZNF71, ZNF738, ZNF780B, ZNF783, ZNF784, ZNF791, ZNF800, ZNF804A, ZNF85, ZNFX1, ZPR1, ZSCAN22, ZSCAN32, ZUP1, ZZEF1
